Gene list: CPC013 PC3 6H-BRD-K63068307-10.0
Species: Homo sapiens
Database: Enrichr library LINCS L1000 Chem Pert
Set type: genes differentially expressed after treatment with a drug or compound
Resource: https://clue.io/

Up-regulated or higher (71):
ACTL7A, AGK, ALG12, ALOX5AP, ANKRD27, APEH, APOA1, ARHGEF15, ARHGEF18, ATP2C1, ATP6V0A2, ATXN2L, BHLHE40, BTBD3, CAPN1, CAPN10, CARD10, CCDC81, CCT6A, CCT8, CD4, CDC14A, CHRD, CHRNG, CLEC4A,
CLN8, CTNNAL1, DDR2, DENR, DKK3, DNAJC6, DPT, DTX2, DUSP22, DZIP1, EI24, EN1, FAM184A, FEZ2, FUBP1, GJD2, GPATCH3, GPER1, GUF1, HK1, HTR5A, IDUA, JPT2, KDM4B, KIF15,
MARS1, NALF2, NNT, NOS3, NPAS1, NPM1, NTRK2, OXA1L, PKP3, PLK1, PRAMEF11, RAE1, S100A13, SYNRG, TAX1BP1, TCP11L1, TFDP1, TJAP1, TMEM230, URI1, VAV3

Down-regulated or lower (37):
HSPA1A, DNAH9, DSCC1, CAMK2A, ACBD3, FPGT, TNIP1, HADHA, MELK, CRK, RXYLT1, IGHM, EED, FKBP4, CREBBP, CLIC3, GYG2, DYNLL1, CA12, HOMER2, SESN1, GFRA2, CASKIN2, CYP1A1, ARMH3,
CSNK1A1, PAFAH1B3, TIMM9, DPP6, HSPH1, RPL39L, NMT1, MRPL19, COBLL1, BTC, CD84, SNHG20
